# Psap hypomorphic prosaposin deficiency mouse GSE8307 sample 2495

Organism: Mus musculus
Source: Enrichr library Gene Perturbations from GEO
Set type: genes differentially expressed after knockdown, knockout, mutation or overexpression of the named gene
Resource: http://www.ncbi.nlm.nih.gov/geo/

Up-regulated or higher (368):
2310061I04Rik, Aco2, Acot1, Acot7, Ahcy, Akr1a1, Aldoa, Amn, Ap2b1, Ap2m1, Ap2s1, Apbb1, Hap1, Apex1, Aplp1, Apoe, Arf5, Arhgdia, Arhgdig, Arl3, Arpc4, Atp1a1, Atp1b2, Atp5f1a, Atp5f1d, Atp5mc1,
Atp5mc3, Atp5po, Atp6ap1, Atp6v0b, Atp6v0c, Atp6v0d1, Atp6v0e2, Atp6v1g2, Atraid, Babam1, Banf1, Bbln, Bcan, Bloc1s1, Bsg, C1qtnf4, Caly, Camk2n2, Capns1, Cbx4, Cct5, Cct7, Cd81, Cdh13, Cfl1,
Chchd10, Chga, Chgb, Chmp2a, Cirbp, Ckb, Clip3, Clu, Cnih2, Cope, Cox4i1, Cox5b, Cox7a2, Cox8a, Coxfa4, Crip2, Crmp1, Csdc2, Csnk2b, Cst3, Ctsd, Ctxn1, Cuta, Cyth2, Dad1,
Dctn2, Dctn3, Deaf1, Dhx30, Dnajc7, Dner, Dnm1, Dpysl4, Drap1, Dynll2, Dynlrb1, Edf1, Eef1a2, Efhd2, Eif3c, Eif3f, Eif3g, Eif3i, Eif3k, Eif4a1, Eif5a, Elob, Emc10, Emg1, Erdr1x,
Ergic3, Eri3, Etfb, Exoc7, Fabp7, Fau, Fbl, Fdps, Fh1, Fis1, Fkbp8, Fscn1, Fth1, Ftl1, Ftl2-ps, Fus, Fxyd7, Gabarap, Gap43, Gdi1, Get3, Glrx5, Glyr1, Gm10221, Gm11702,
Gm2710, Gm3892, Gm5526, Gm6788, Gm8096, Gnai2, Gnb2, Gng3, Gps1, Gpx1, Gpx4, Grina, Gsta4, Gstm1, Gstm5, H2ac23, Haghl, Hax1, Hcfc1r1, Hes5, Higd2a, Hoxb5, Hpcal1, Hsp90aa1, Hspd1,
Idh3g, Ifitm2, Igfbp2, Igsf21, Irs1, Itm2c, Jpt1, Klhdc3, L1cam, Laptm4a, Ldhb, Lgals1, LOC100044627, Lxn, Ly6h, Maged1, Map1lc3a, Mdh2, Mfge8, Mgst3, Mlf2, Mpnd, Mrfap1, Mrps34, Mt3,
Mtch1, Myl6, Naa38, Naxe, Ncdn, Ndrg4, Ndufa11, Ndufa13, Ndufa2, Ndufa7, Ndufa9, Ndufb10, Ndufb11, Ndufb5, Ndufb7, Ndufb8, Ndufb9, Ndufs2, Ndufs3, Ndufs7, Ndufs8, Ndufv1, Necab2, Nedd8, Nefm,
Nfix, Nicol1, Nme2, Npdc1, Nudc, Nudt16l1, Nxph4, Oaz1-ps, Olig1, Otub1, Pafah1b3, Papss1, Park7, Pcsk1n, Pdxp, Pebp1, Pfn1, Pgap4, Pgls, Phf23, Phgdh, Phpt1, Pkm, Pla2g7, Pld3,
Plppr2, Pltp, Pnp, Podxl2, Polr2l, Ppib, Ppp1ca, Ppp2r1a, Pqbp1, Prdx5, Prepl, Prkar1b, Prmt1, Prmt2, Prpf19, Psma2, Psmb2, Psmb3, Psmb4, Psmb5, Psmb6, Psmb7, Psmc4, Psmd2, Psmd4,
Psmd8, Psme1, Ptms, Pygb, Rab1b, Rab3b, Rab5c, Rabac1, Rac3, Rapgef2, Rbbp4, Rbm3, Rell2, Rhob, Rnd2, Rnf145, Rnf187, Snurf, Rogdi, Rpl10a, Rpl18, Rpl18a, Rpl19, Rpl27, Rpl28,
Rpl36, Rpl8, Rplp0, Rplp1, Rplp2, Rps10, Rps13, Rps15, Rps18-ps6, Rraga, Rrp1, Rsrp1, Rtl8c, Rtn1, Rusc1, Samm50, Saraf, Sars1, Scand1, Sdhb, Sec61g, Selenoh, Selenom, Selenow, Serpine2,
Sez6l2, Sf3a2, Sgta, Sh3bgrl3, Sin3b, Slc12a5, Slc22a17, Slc3a2, Slc7a5, Snapc2, Snrpb, Snx17, Sparcl1, Spryd3, Sptan1, Sqstm1, Srebf1, Srm, Srsf4, Srsf9, Sst, Stk25, Stmn3, Stmn4, Stub1,
Stxbp1, Supt5, Syn1, Tbcb, Tecr, Thy1, Timm13, Tkt, Tle5, Tmed9, Tmem130, Tmem147, Tmem59l, Tomm6, Tprg1l, Trappc3, Tspyl4, Tst, Ttc9b, Ttr, Tuba4a, Tubb2a-ps2, Tubb2b, Tubb3, Tubb4a,
Txn1, Ube2s, Ube2v1, Ubl7, Ubxn1, Uqcrc1, Uqcrh, Use1, Vat1l, Vcp, Vdac2, Vgf, Vps28, Vstm2l, Wdr82, Yif1b, Zfp428

Down-regulated or lower (232):
Camk2n1, Gdpd1, Rnf11, BC094435, Cadps, Klhl13, Eif4a2, Clasp2, Ctnnd2, Rad21, LOC100048552, Ccni, Ssr3, Rab5a, GM3601, Rundc3b, Pten, Eeig2, Rps14, Hectd1, Ddx3x, Stx7, Nrep, Rpl23a, Pabpc1,
Sumo2, Pja2, Ptp4a2, Pkia, Alcam, Vbp1, Tuba1a, Rps6-ps4, Ptges3, Rpl39-ps1, Cd24a, Scd2, Rpl26, Psap, Tubb5, Pcbp2, Actb, Slc30a9, Sh3bgrl, Calm1, Ero1a, Tomm20, Gm8225, LOC630855, Pafah1b2,
Tspan3, Ybx1, Rab6a, Nefl, Nop10, Tspan13, H3f3b, Sox11, Hnrnpa3, Hnrnpa0, Clcn3, Klhl9, Snhg6, Capza1, Tuba1b, Grm3, Gm3373, Psmd14, Ina, Rnf227, Basp1, Rnf7, Gm13363, Gm5805, Selenof,
Acat2, Mpc1, Cmpk1, Rpl6, Eef1a1, Gm10335, Rps29, Vti1b, Syt16, Mff, Mapt, LOC100505062, Ppp2ca, Srsf5, Pisd-ps3, Gpm6a, Lrrc58, Eif5, Map1b, Pip4p2, Gm13430, Srp19, Ppia, Calm2, Ywhah,
Epm2aip1, Ube2d3, Pdcd5, Rpl4, LOC100504949, Ubb-ps, Cadm1, Cacybp, H3f5, Eif3e, Negr1, Rpl22l1, Sub1, Sptssa, Pfdn4, Hmgcs1, Cnih1, Polr2m, Hnrnpab, Uba52, Gm2897, Armcx2, Bnip3l, RAB1, D430019H16Rik,
Gng2, Rheb, Cntn1, Rpl7, Rpl10, Tcl1b3, Nckap1, Gm10268, Hnrnpul1, Adnp, Rpl5, Tma7, Canx, Nptn, Ptma, Ubc, Vdac3, Rnf152, Calr, Rpl15, Rpl3, LOC100503721, Acat3, Trappc2, Hpf1,
Rps24, Rps23, Tmsb4x, Tmed2, Enc1, H19, Klhl23, Arl1, Morf4l1-ps1, Gm4596, Nap1l1, Paip2, Rian, Actg1, Pgrmc1, Ptp4a1, Morf4l2, Pfn2, Rufy3, Bpnt2, Pcnp, Lgalsl, Gtf2a2, 9630010G10Rik, Taf9-ps,
Ywhaq, Csnk1a1, Fnbp1l, Abi2, G3bp2, Dmxl2, Gng10, Oga, Ncald, Gm4076, Eid1, Nedd4, Actr3, C78339, Mtpn, Rpl17-ps10, Rps28, Xist, Akap11, GM19420, Fem1b, Ptprz1, Gm16374, Bnip3, Csde1,
Sesn3, Rap1b, LOC100503055, Rtraf, Eif2s3x, Rps3a1, Sumo1, Capza2, Cltc, Ldha, Dipk1a, Ttc3, Morf4l1, Tdg, Selenop, Arrdc3, Atp5mk, Rpl31-ps12, Gnai1, Set, Pak3, Bloc1s2, Shtn1, Pisd-ps1, Uchl4,
Nsfl1c, Ap3s1, Peg3, Smim13, Tpt1, Meg3, Rpl9

Study: GSE8307
